Gene list: Cldn16 Deficiency mouse GSE19961 sample 1177
Species: Mus musculus
Database: Enrichr library Gene Perturbations from GEO
Study: GSE19961
Set type: genes differentially expressed after knockdown, knockout, mutation or overexpression of the named gene
Resource: http://www.ncbi.nlm.nih.gov/geo/

Up-regulated or higher (321):
Ubg, Uba52, Sfxn1, Hmgcl, Akr1a1, Rpl18a, Wfdc2, Atp6v1c1, Tmem200b, Pdha1, Ccs, Hnrnpab, Cyb5a, Rps5, Hoxb7, Mfn2, Rhob, Acer2, Psmb4, Dbi, Treh, Pim3, Atp5mc3, Wbp2, Aqp2, Dpp7,
Igf2, Tuba1b, Pvalb, Usp2, Fam162a, Gabarap, Prelid3b, Klhl3, Tcn2, Slc67a1, Stard10, Tmem184b, Mfsd1, Glrx5, Tmbim6, Gas6, Ndufa10, Pigq, Hspa8, Gde1, Rbx1, Lrp10, Slc6a6, Fxyd2, Spink8,
Bag3, Sephs2, Prdx5, Btg1, Atp5f1c, Tmem14c, Apeh, Lzts3, Cdv3, Slc8a1, Eno1, Atp5f1a, Mrps6, Tacstd2, Tax1bp1, Adk, Pkd2, Slc47a1, Rragc, Sptssa, Eef1g, Tmem109, Napsa, Aif1l, Jtb,
Slc2a1, Eif3f, Neu1, Slc22a1, Oat, Bckdk, Herpud1, Mdk, Acy1, Cd74, Cul3, Bdh2, Ubb, Kcnk5, Pah, Psat1, Uqcrh, Kl, Hgsnat, Rpl18, Slc25a5, Grb7, Gsto1, Acly, Hnrnpm,
Atxn2, Cdh16, Plscr2, Hspa9, Sdr39u1, Igfbp5, Vegfb, Acaa1b, Llgl2, Atraid, Mrpl37, Atp5f1d, Aplp2, Adi1, Iscu, Cox4i1, Txndc15, H1f2, Cyp2a5, Rabac1, Mccc2, Hint2, Gm12816, Glud1, Ppif,
Wnk4, Miox, Tcp1, Ppp2cb, Timmdc1, Ndufs3, Tmt1a2, Fam107a, Ivd, Rab2a, Rab3ip, Tmem234, Oxct1, Suclg1, Vps35, Cryab, H2-Ab1, Ugt1a10, Atp1b3, Cfd, Cbr1, Cox7a2l, Sdc4, Selenos, Acox2,
Hpd, Trim8, Ifi27, Mrpl12, Ass1, Acss1, Hibadh, S100a1, Slc12a3, Cldn11, Ubb-ps, Alad, Cox6a1, Rnase4, Litaf, Ppp1r1a, Rnpepl1, Endod1, Cyp2d26, Sorl1, Kng2, Uqcrc2, H2-Eb1, Adgra3, Eci1,
Slc34a1, Anxa5, Nckap1, Cd81, Mapk14, Mfsd2a, Hmgn1, Dusp1, Rpl9, Hoxd8, Sfrp1, Slc16a7, Papss1, Slc25a3, Rps11, Cltrn, Abhd14b, Cyp2c23, Hmgn2, Eif1b, Nudt4, Atp6v1e1, Slc6a8, Ak3, Bcl6,
Lgals3, Cyba, Ndufb9, Rps7, Gdpd3, Tmem120a, Wasl, Cyp4b1, Pip4k2c, Eef1a1, Slc27a2, Gstm1, Pdzk1ip1, Ces1d, Klf9, Cotl1, Nox4, Acot7, Prxl2a, Sap30, Plekhb2, Stip1, Cebpd, Atp5pd, Itm2b,
Morf4l1, Bckdha, Rnf187, Adipoq, Rn18s, Fkbp4, Tecr, Cdr2, Tspo, Ca3, Ppia, Psma4, Kctd2, Errfi1, Aqp1, Nfe2l1, Grina, Sult1c2, Vcp, Khk, Ndrg1, Glb1l2, Rpl41, Ghitm, Bkgd,
Rnf5, Atp6v1b2, Ndufa9, Dgat2, Hsp90b1, Rpl36al, Ppa2, Tmem64, Osbpl9, Clcnkb, Tmem242, Retreg1, Prr13, Cyp4b1-ps2, Tmbim4, Park7, Hdc, Abhd16a, Aldh4a1, Fbp1, C2, Abca3, Fah, Glg1, Enpp5,
Sgk1, Dazap2, Gfer, Pdzk1, Cdo1, Wsb2, Uqcrc1, Xylb, Vps28, Comt, Tubb4b, Fubp3, Twsg1, Maged1, Gsta3, Rplp2, Abhd17a, Rpl28, Ctnna1, Acy3, Gadd45g, Cyb5b, Cyp2e1, Cldn2, Sqstm1,
Slc13a2, Psenen, Serinc1, Pgp, Ccnd1, Scnn1g, Timm17a, Gapdh, Selenot, Urod, Akr1b1, Rida, Bscl2, Ugt3a1, Ugt3a2, Isca1, Gm2a, Prodh, Aldoa, App

Down-regulated or lower (279):
Nrep, Ndufa2, Ccdc198, Picalm, Guca2b, Rpl3, F13b, Necap2, Ndufb10, Bhlhe40, Abhd1, Tinag, Nuak2, Rps16, Gpr137b-ps, Atp1a1, Ube2d2a, Nenf, Umod, Rnu6, Akr1c18, Hsd3b4, Cish, Mpv17l, Ssu72,
Septin11, Rpl19, Dtnbp1, Ndufa7, Prnp, Uqcr11, Nt5c3, Serf2, Eif3d, Tmem256, Skp1, Mrpl33, Bag1, Rps2, Anapc13, Cops9, Irgm1, Tnfaip8, Hsd17b4, Mfge8, Gstm5, Mrps24, Spink1, Dynlt3, Asah1,
Rps4x, Akr1c19, Atp5mj, Slco2b1, Mgp, Timm8b, Sec61g, Higd2a, Ubl5, Bgn, Prelp, Pigx, Cyp51, Slc7a12, Polr2l, Rnf181, Rpl10a, Slirp, Tmem147, Ssr4, Lpl, Havcr1, H2ac13, Sh3yl1, Acot13,
Gpx1, Klhdc2, H3f3b, Atox1, Por, Mrps33, Nme1, Mrpl50, Gfus, Thap4, Slc40a1, Ppib, Mrps34, Uroc1, Rps15, Ndufs7, Mrpl42, Hsd17b8, Pcbd2, Cstb, Tmt1b, Tomm7, Tbca, Hoxa7, mt-Co2,
Cyp2d12, Bri3, Sem1, Ly6a, Igfals, Mt1, Mif, Kidins220, Id2, Psap, Mtch1, Aprt, Hdgf, Kap, Klk1b8, Klk1, Itgb6, Hbb-bs, Syvn1, Ppic, Aldob, Fth1, Thoc7, Rps14, Snhg18, Ndufb3,
Ca12, Sec14l3, Cox6b1, Evi5, Hypk, H2bc6, Glyat, Mrps18c, Wfdc15b, Igfbp3, Scgb1c1, Fabp3, Psmd13, H2bc7, Hnf4a, Zfas1, Hint1, Kcnk1, F2r, Rpl39, Edf1, Rpl27a, Rpl26, Nipsnap1, H2ac10,
mt-Nd4l, Rps21, Ndufc1, Bnip3l, Sod2, Ndufa3, Mrpl52, Csrp2, Myl6, Klk1b26, mt-Nd4, Erp29, Inmt, Vdac1, Ostf1, Cyp2a4, Sec11a, Slc15a2, Ttr, Vil1, Ces1f, Spp2, Klk1b5, Ndufa13, Atp6ap1,
Mrps12, 2310022B05Rik, Rps25, Odc1, Slc16a9, Ak4, Scamp2, Defb29, Ndufa6, Rpl36a, Spcs1, P4hb, mt-Cytb, Tmem205, Rplp1, Micos13, Brk1, H2ac20, Rap1b, H2ac18, Hbb-bt, Iah1, Btf3, Krtcap2, Lamtor4,
Dnajc15, Rpl38, Slc5a10, Gm10029, Pigbos1, Fbxw5, Rpl35, Sif1, Ftl1, Plau, Pxmp4, Pttg1ip, Ndufs4, G6pc1, Cd164, Ndufv2, Rnaset2b, Ss18l2, Atp5mg, Chchd1, Socs2, Nedd8, Coxfa4, H2bc11, Egf,
Fmc1, Atp5f1b, Aurkaip1, Rpl7a, Rps29, H2bc9, St6galnac2, Vdac2, Defb1, Slc25a28, Atp5mf, Ppp2ca, Antkmt, 2900060B14Rik, Irx3, C2cd2l, Hebp1, Tcea3, Esm1, Klk1b4, Gbp3, Rpl24, Taldo1, Hba-a1, Hsd17b10,
Pop5, Arl6ip1, Cetn3, Rps12-ps24, Gstk1, Ndufs8, Spop, Uqcc2, Txnip, Rbp1, Rpl32, Klk1b27, Gm4832, Ckb, Clcnka, Cox6c, Acadm, Ndufa1, Gpx3, H2az1, Ndufs6, Cd59a, Rpl31, mt-Atp6, Hmgcs2,
Lmo4, Mep1a, Gm6988
